Organism: Homo sapiens
Source: Enrichr library Diabetes Perturbations GEO 2022
Set type: genes differentially expressed in disease samples or models against controls
Resource: https://appyters.maayanlab.cloud/#/Gene_Expression_T2D_Signatures

Up-regulated or higher (183):
ACKR4, ACMSD, ACSM5, ACTA1, ACTG2, ADGRG4, AGR2, AIF1, ANKRD23, AQP12B, ARPP21, ASPDH, ATP2B3, BCL11B, BCL2L14, BUB1B-PAK6, CALN1, CALR3, CAPN8, CCDC13, CCDC172, CCDC177, CCDC184, CCKAR, CCL11,
CCL15, CCL26, CCL27, CCR7, CD164L2, CDO1, CERS3, CFAP61, CFAP77, CILP2, CNIH3, COL9A1, CP, CPA1, CPA5, CRABP2, CRYBA2, CSNK2A3, CUZD1, CXCL10, CXCL11, CXCL17, CXCL9, CYTIP, DEFB4B,
DIO3, DLL3, DMBT1, DMRT2, EFCAB12, ERFE, ERN2, F13A1, F2, FABP6, FAM163A, FCGR2B, FCRLA, FNDC9, FOS, G6PC2, GABRP, GALR2, GAST, GJA3, GNGT2, GPR179, GPR3, GPR42, GPR6,
GPR88, GUCY2D, HAP1, HP, HSPB3, IAPP, IBSP, IGFBP1, IGFBP5, IL10RA, IL12A, IL4, ITIH3, ITLN1, KCNK12, KIF17, KLHL41, KLK10, KLK7, KRT13, KRT16, KRT5, KRT6A, LDB2, LEFTY1,
LGI2, LGSN, LHX9, LIMS4, LRRC10B, LRRC39, LRRC3C, LRRC73, LTB, LYVE1, MBOAT4, MEP1B, MEPE, MLIP, MMP12, MMP3, MRGPRF, MSANTD1, MUC13, MUC4, MYBPC2, MYBPHL, MYOZ2, NDP, NEU4,
NPBWR1, NPIPA8, NR4A2, NR4A3, NT5DC4, OLFM4, OVOL1, P2RX3, PCK1, PDE1B, PDK4, PGAM2, PLA2G10, PLA2G2A, PLCE1, PLPPR4, PTPRC, PYY, RASGRP4, REG1B, REG3G, REM1, RESP18, RPEL1, RYR3,
S100Z, SACK1A, SERINC4, SFRP4, SLC14A1, SLC18A3, SLC2A14, SMOC1, SPATS1, SPC25, STAC, SULT1A4, SYT16, SYT5, TAC1, TBC1D26, TBC1D30, TCF24, TCN1, TDO2, TFF2, TLR4, TMEM52, TRH, TSSK3,
UGT1A10, UGT2B4, UPK3B, VEGFD, VSIG4, VWA7, ZNF311, ZNF729

Down-regulated or lower (159):
ABHD14A-ACY1, ACAN, ACKR2, ADGRL3, ALPL, ANOS1, APOA1, ARL13A, ARMC3, ARR3, B3GNT6, BATF3, BSND, C1QL2, C4B_2, C8B, CCDC175, CCIN, CD79A, CDRT4, CEP55, CHODL, CLCA4, CLDN18, CLEC4M,
CNPY1, COL19A1, COL9A3, CORO7-PAM16, COX4I2, CPLX3, CRABP1, CRHR1, CXCR5, CYP2D6, DCC, DCDC2B, DDX3Y, DDX4, DKK1, DLX2, DLX5, DNASE1L2, DSG4, ELF5, EYA2, FBP2, FCAR, FCGR2C, FOXD3,
FOXD4L1, GALNT9, GDF10, GIP, GOLGA8A, GOLGA8H, GOLGA8Q, GOLGA8S, GPR75-ASB3, GRIA1, GRIK3, GSG1L, GUCA2B, HAS1, HBA2, HIF3A, HLA-DRB3, HOXB9, HPX, HSPA6, IGF1, IGLON5, IRX3, KCNA4, KCNK9,
KCNV2, KLK4, KRT79, LBP, LDLRAD1, LHX4, LILRB2, LILRB5, LRP2, LRRD1, MAGEB10, MNDA, MOGAT3, MROH9, MS4A2, MT3, MYCN, MYH7B, NANOGNB, NBPF4, NELL2, NLGN4Y, NPIPA3, NTRK1, NUTM2E,
NXPE2, OR1L8, PCP4L1, PGA5, PHKG1, PLA2G4D, PLN, PLP1, PRR23C, PRSS53, PTPRR, PYHIN1, RAD51AP2, RASL11B, REN, RGL4, RNF103-CHMP3, RPL36A-HNRNPH2, RPS4Y1, RUMY4, SCGB3A2, SCN11A, SCNN1B, SERPINA2, SHISA8,
SLC10A4, SLC12A3, SLC13A4, SLC17A2, SLC32A1, SLC51B, SLC5A10, SNCG, SOX2, SP7, SPC24, SPDYE5, SSUH2, SYN2, TAS2R1, TAS2R5, TBC1D3L, TECTB, TF, TFAP2E, TMEM253, TNFSF12-TNFSF13, TREH, TRPV1, TSACC,
TSSK2, UCP3, UGT1A1, UMOD, VIP, WNT2, ZNF474, ZNF541, ZNF705A

Gene list: GSE156903 Vehicle-vs-Tacrolimus Hs Islet
Study: GSE156903
